Organism: Rattus norvegicus
Source: Enrichr library DrugMatrix
Set type: genes differentially expressed in rat or human cells and tissues after a compound
Resource: https://ntp.niehs.nih.gov/drugmatrix/

Up-regulated or higher (298):
A2m, Abcb11, Abhd2, Acaa1b, Acsl4, Acta2, Adamts1, Adamtsl4, Agt, Aif1, Akap4, Akr1c14, Akr1d1, Alb, Aldh3a2, Aldh6a1, Ang, Anpep, Apcs, Apoa2, Apoa5, Apoc1, Arf4, Arhgap8, Ascc3,
Aspg, Tat, Atf3, Atp1b1, Azgp1, Bag3, Bcap31, Bcas2, Btf3, Btg2, C17h6orf62-ps1, C1qa, C1qb, C1qc, C1s, C2, C3, C4bpa, C4bpb, C5h1orf50, C9, Canx, Ccl22, Ccl6, Ccnl1,
Cd302, Cd53, Cd74, Cdh1, Cdh17, Cdkn1a, Cebpd, Cept1, Cfi, Cfl1, Chac1, Cib1, Cldn3, Clec4f, Clk4, Clu, Cnp, Copa, Copb2, Copz1, Cp, Cpne8, Cpt1a, Creld2, Crot,
Cstb, Ctsl, Ctss, Cxcl1, Cxcl10, Cxcl11, Cxcl12, Cxcl9, Cyb5a, Cycs, Cyp2c22, Cyp2c6, Cyp3a23-3a1, Cyp7a1, Decr1, Dnajc3, Dusp5, Ece1, Echs1, Eci3, Egr1, Ehhadh, Lbp, Ei24, Eif2s2, Eif4a1,
Eif5, Emc3, Enc1, Ets2, F5, Fabp7, Fcgr3a, Fgb, Fgfr2, Fh, Fkbp1a, Fmo5, Fndc3b, Fos, Ftcd, Fzd5, G3bp2, Gadd45a, Gck, Gdf15, Gk, Glyatl2, Gpnmb, Gstt3, Hck,
Helz2, Herpud1, HIST1H4B, Hmox1, Hp, Hpn, Hprt1, Hsd17b6, HSD3B, Hspa5, Hspe1, Ibsp, Icam1, Ier2, Ifit2, Ifit3, Ifrd1, Il1a, Inpp5b, Insig2, Irf1, Irf2bpl, Irf7, Irf9, Itih3,
Itih4, Jak3, Jun, Junb, Klf15, Klf6, Klf9, Klkb1, Lamp1, Lamp2, Lcat, Lcn2, Lgals3bp, LOC100910973, LOC120101643, LOC690768, Lsr, Lurap1l, Ly86, Lyz2, Manf, Marchf6, Mat1a, Mfsd2a, Minpp1,
Mrpl43, Mtarc2, Myh9, Net1, Nfe2l2, Nherf1, Ninj1, Nipsnap3a, Nop9, Npc2, Nqo1, Nudt4, Nupr1, Oas1k, Oasl, Orm1, Parp9, Pcbp1, Pck1, Pdia3, Pdia4, Pdk4, Per1, Pigr, Plac8,
Plbd2, Plg, Plk2, Pnpla2, Pnrc1, Polg2, Ppm1a, Ppp1r3c, Proc, Psma5, Psma6, Psmb10, Psmb9, Psme2, Puf60, Pyroxd2, Rab11a, Rad23b, Rapgef4, Rcl1, Retreg1, Rheb, Rnf114, Rpl10, Rpl39,
Rps11, Rps3a, Rraga, Rrbp1, RT1-Da, S100a9, Samd9, Sar1b, Scp2, Sdf2l1, Sds, Sec11a, Sec11c, Sec22b, Sephs2, Serpina10, Serpina11, Serpina3n, Serping1, Sgta, Sik1, Slc16a1, Slc25a25, Slc27a2, Slc34a2,
Slc38a2, Slc6a13, Smad5, Smpd1, Snw1, Sod2, Srsf5, Stat1, Stat3, Sub1, SULT1C1, Sult1e1, Swi5, Tagln2, Tars1, Tcp1, Tent2, Tfrc, Tgif1, Tgm2, Thada, Tm4sf4, Tmed2, Tmed9, Tmem176a,
Tnfsf12, Tomm22, Tpt1, Tram1, Trib1, Tsc22d3, Tsku, Tyrobp, Ube2b, Ube2l6, Ubqln1, Ugdh, UGT1A6, Uso1, Usp18, Vmp1, Vps25, Vtn, Yme1l1, Ywhah, Zfp36, Zfp36l1

Down-regulated or lower (302):
Rida Arap1 Cdo1 Atp5f1d Sult1a1 Sqor Creld1 Cuta Prelid1 Acy1 Cdc50a Slco2b1 Lypla2 Echdc2 Ahcy Pttg1ip Ergic1 Fmo1 Perp Akr1a1 Mrps35 Nlgn2 Ltap1 Grhpr Urah
Ethe1 Park7 Adipor2 Tmem14c Ctdsp1 Ssna1 Sparc RGD1564906 Fcgrt Dio1 Zfyve21 Cyp3a18 CES5 Hnrnpk Sts Vps51 Rnase4 Samm50 Dstn Prodh2 Pxmp2 Cyp51 Gldc Pfdn1 Akr7a3
Cela1 Nrep Vdac3 Alas2 Qprt Apoe Pgam1 Tmem97 Psma4 Glul Inmt Rpl6 Hsd17b10 Mgat4b Nnt Gckr Alad Khk Slc19a2 Serpina3m Aox1 Gclc Sult2a1 Tacr1 Nipsnap1
Adtrp Sigmar1 Ndufa5 Gc Cyp4f6 Arhgef19 Hsd17b2 Fasn Ndufb5 Hao2 Acadm Cops9 Pacc1 Uqcrc2 Ndufb8 Urod Aadac Dmgdh Atp5mc3 Shmt2 Adhfe1 Kmt2b Nsdhl Glod5 Ndfip1
Gstm1 Gsta3 Spp2 Atp5mc1 Trak1 Mrpl28 Micos10 Dusp3 Kdelr2 Ugp2 Sirt5 Ephx2 Atp5mf Ldha Mrpl16 Pbld1 Ndufb11 Maob Enpep Pemt Acat1 Stard10 Slc39a4 Acly Tmem254 Nit2
Sdf4 Fah Tubb4b Abcc6 Gbe1 Ndufs2 Cbs Cyp2a2 Rcbtb2 Carhsp1 Atp5pb Pon1 Mxd4 Dynlt3 Sdhb Etfb Selenof Ppa1 Mrfap1 LOC685548 Slc22a18 G0s2 Mrpl9 Enpp2 Msrb1
Ca3 Amacr Pecr Tst LOC679725 Aadat P4hb Rnls Pfkfb1 Nme2 Ndufa3 Ivd Ghdc Rpl12 Ces1c Cisd1 Dab2ip St3gal6 Pgk1 Auh Slc37a4 Ndufb10 Mdh1 Bckdhb Mbl1
Kynu Inhbe Dhrs1 Mtarc1 Tmpo Tmem150a Acsl1 Rps17 Uqcrh Rps19 Selenbp1 Scn4a Stac3 Lhpp Acaa2 R3hdm2 RGD1561181 Gamt Rps8 Macroh2a1 Rpl32 Adh1c Ldhal1 Cyp2e1 Ankrd46
Rarres2 Isca2 Tbca Slc22a1 RGD1565157 Slc25a10 Gys2 Ddc Capn15 Cox5a Mif Rps6 Gclm Rps20 Hacl1 Reep6 Fth1 Rpl10a Abcb6 Atp5f1a Comt Lman1 Use1 Selenop Tmem256
Ptgr1 Prodh1 Serpina3c Fabp1 Rdh7 Mrps5 Cmc1 Gls2 Prdx4 Gars1 Popdc2 Me1 Cmbl Papss2 Hrg Sert1 Nptxr Baat Xylb Fads1 Cyp2c11 Pmvk Pabir1 Mst1 Apoa1
Znrf1 Prdx2 Dcxr Ndufa10l1 Cyp2f4 Dhrs3 Osgin1 Mdh2 Bkgd Mpc1 Dgat2 Lipc Mpnd Acox2 Rpl23 Fetub Rab5if Phb2 Prph Ppif Cth Stt3b Kank1 Clp1 Psmg1
Otc Haao Steap3 Araf Nfib Mgst1 Atp5f1c Retsat Mrps33 Nit1 Dpys Abhd14b Gabarap Ttn Tmem205 Vkorc1 Mtch2 Atp5po Yipf1 Ca5a Map2k5 Mpst Pdk2 Gnmt Nr1h4
Xpo7

Set: Alfacalcidol-0.043 mg/kg in CMC-Rat-Liver-3d
